Set: Estramustine-Phosphate
Species: Homo sapiens
Database: Enrichr library LINCS L1000 Chem Pert Consensus Sigs
Set type: genes differentially expressed after treatment with a drug or compound
Resource: https://maayanlab.cloud/sigcom-lincs/#/Download

Up-regulated or higher (248):
ACAT2, ADCY1, ADCY9, ADGRG2, ADGRG6, ADIRF, ADO, ADRB2, AMIGO2, ANAPC5, ANOS1, ANXA10, ANXA4, AQP3, ARNT2, ASNS, ASPH, ASPN, ATP2A3, ATP2B2, AXL, BCAP31, BCL2L1, BGN, BMP4,
C2CD5, CA2, CALML5, CAMKK2, CAPN1, CCL8, CCR2, CD1E, CD320, CD36, CD40, CD55, CD8A, CDC45, CDCA3, CDH11, CENPE, CFD, CFH, CHAC1, CHIC2, CHST1, CILP, CNPY3, COL10A1,
COL5A2, COMP, CRIP1, CST1, CST4, CST6, CTSE, CTSK, CXCL10, CXCL11, CXCL14, CXCL9, DDX10, DDX21, DDX39A, DDX3X, DKC1, DKK1, DLC1, DNAJA3, DRAM1, DSE, DTX4, DUSP7, EEF1A2,
EFR3A, EIF1AX, ELAC2, ELK3, EPYC, EVI2A, EXOSC4, EXT1, FA2H, FABP4, FANCG, FARSA, FASN, FBLN2, FCHO1, FEN1, FGL2, FILIP1L, FKBP4, FLRT3, FOXM1, FUT1, FUT9, GABRE, GAL,
GALNT6, GCH1, GJA1, GNLY, GREM1, GRWD1, GSTM3, GUCY1A1, GZMA, GZMB, HAPLN1, HOMER2, HOXC10, HOXC6, HSPB8, IDH3A, IFRD2, IMP3, INA, INAVA, INPP5A, IRAK1, ITGAE, JADE2, KCNK3,
KRT18, KRT7, LAMP5, LAP3, LDOC1, LEPROTL1, LUM, LY6E, LYZ, MAPKAPK2, MELK, MFAP5, MICAL2, MMP11, MMP2, MOCOS, MRM2, MRPL19, MSLN, MYBL1, MYRF, NAT1, NAV3, NDUFS6, NELL2,
NFKBIE, NIT1, NKG7, NNMT, NOP2, NOP56, NR4A2, NRIP1, NUAK1, NUP85, NUSAP1, NVL, NXN, OIP5, OSBPL10, PAFAH1B1, PDGFRA, PDGFRL, PFDN2, PIEZO1, PIK3C2B, PIM1, PIP, PKD2, PLAAT3,
PLCXD1, PLEKHA5, PON3, POSTN, PPP2R1B, PRC1, PRF1, PROCR, PSMC3, PTPN3, PWP1, PXDN, RAN, RAP1GAP2, RAPGEF5, RBM34, RCAN2, REEP1, RET, RIN2, RNH1, RRM2, RSAD2, RTN1, RUNX1,
RUVBL1, SAC3D1, SCGB1D2, SCGB2A2, SCGN, SERPINF1, SHB, SLC20A1, SLC29A1, SLC31A2, SLC38A1, SLC38A2, SLC7A5, SLCO4A1, SNAP25, SNX13, SPP1, SRM, ST6GALNAC5, STIMATE, STUB1, STX2, SV2B, SYT1, TAGLN,
TBC1D9, TENT4A, TFRC, TGFB1, THBS2, THY1, TIMP1, TK1, TMPRSS3, TOR3A, TOR4A, TPSAB1, TPSB2, TRIB3, TRIM14, TYROBP, UBL4A, UCK2, VPS72, VSNL1, WASHC5, WWC2, ZFPM2

Down-regulated or lower (242):
POPDC3, LEPR, R3HDM2, PMEL, IGFBP5, ABAT, DLK1, TPD52L1, FBXO11, HEY1, CLU, CHL1, IFRD1, SLC2A10, SELL, CXCL3, CXCL1, HEPH, NOP53, AK4, DIRAS3, NDRG2, MARCKS, FCGBP, DSP,
EEIG1, S100B, LCN2, MMP12, KDM3A, MLF1, PCP4, PTN, TOX, FAM162A, GPM6B, RNF103, DNAJB9, EFNB2, SOX10, TARBP1, FABP1, ARHGEF3, SATB2, PSME1, CORO2B, SLN, KRT5, HSPB1, CYP1B1,
ID4, CD69, PDE8B, TSPAN31, NFIL3, CNR1, ZNF277, RPL36, NEBL, EREG, FUCA1, CEACAM1, PADI2, BAMBI, TYR, PKIA, TUBB2A, COL18A1, ZIC1, MT1H, CUL4B, UCHL1, COX6B1, PRUNE2, HLA-B,
NES, ATP2C1, CXCL2, PLPP3, MAL, TFPI, CRYL1, KRT13, MT1HL1, FCN1, COG7, RPS4Y1, COCH, INSIG1, HSDL2, LHFPL6, DDIT4, ADI1, NDRG1, ALDH6A1, EIF5A, ATP1A1, LTF, PI3, ANPEP,
PLP1, EGR3, AKR1B1, AOC1, CLDN8, PNRC1, PER1, LETMD1, CTSH, MAN1C1, NAMPT, CFI, TREM1, RBP1, GRN, QPRT, FAM107A, PRAME, CAPN3, TUBB2B, CXCL8, ATP6V0E1, HERPUD1, CCNG1, TCF7,
NRCAM, RUBCNL, SYT11, OLFM4, BNIP3L, ATP8A1, KDM5A, ALDH1A3, SRPX, GPR137B, MT1X, MYB, CDH3, SQSTM1, ADD3, RHOC, RARRES1, TRIB2, KLF9, CASC3, NOTCH1, CD59, DCT, TNC, EMX2,
ARG1, GYPC, CHI3L1, SELENOP, RHOB, ACP6, HMGCS2, ARL8B, PLCG2, DLD, CRYBG1, ATF3, PASK, TLE4, SEC61G, LY75, LAMP3, CRYAB, IL2RG, KLHL24, DRC9, ARHGAP6, DNASE1L3, WLS, ITFG1,
BCL2A1, MRPL33, NPC2, FOSB, ITGB3, PDK4, CCR7, TFDP2, ZBTB38, FAM171A1, CTBS, CHI3L2, FABP7, CORO1A, JUN, MSX1, AKAP7, CCNB1IP1, PLEKHB1, RRAGD, CAMK2N1, EPHX1, CXCL5, FTH1, CYTIP,
PHYH, MT2A, PLA2G2A, PEG3, CDH2, TBX2, DHRS7, NIPSNAP1, SORBS1, RGS1, PTX3, TYRP1, GALNT12, NEDD9, KRT15, GSTZ1, SVIL, GALNT1, CLCA1, IKZF1, UBE2J1, IQGAP2, MATN2, SAT1, SERPINA3,
FKBP11, DHRS3, SLC26A2, EAF2, MT1G, SERPINE2, ZG16, PHACTR1, SIRT3, IGFBP2, SCN3A, YPEL5, MID1, SLC26A3, SPINK2, S100A7, ZNF91
